Organism: Homo sapiens
Source: Harmonizome dataset NIBR DRUG-seq U2OS MoA Box Gene Expression Profiles
Set type: drug perturbation
Association: gene-drug perturbation associations by differential expression of gene following drug perturbation
Measurement: gene expression by RNA-seq

Increased expression (4):
- PPDPF (pancreatic progenitor cell differentiation and proliferation factor)
- RPL31 (ribosomal protein L31)
- GNA12 (G protein subunit alpha 12)
- TRMT112 (tRNA methyltransferase activator subunit 11-2)

Decreased expression (3):
TBC1D13, PAM16, RTCB

Set: AA-70-VU13_0.1uM
Dose=0.1uM (Novartis)
